Gene set: Gabapentin-2500 mg/kg in Water-Rat-Heart-3d
Species: Rattus norvegicus
Database: Enrichr library DrugMatrix
Set type: genes differentially expressed in rat or human cells and tissues after a compound
Resource: https://ntp.niehs.nih.gov/drugmatrix/

Up-regulated or higher (317):
Abi3bp, Acadm, Acly, Adamtsl4, Adi1, Adprhl1, Agl, Agpat2, Akr1a1, Akt1, Akt2, Alas1, Alb, Anapc11, Anxa1, Aoc3, Apoc1, Apoe, Apoo, Arl6ip5, Arpc1a, Arrdc2, Atp1b1, Atp5f1d, Atp5mc3,
Atp5mf, Bag3, Baiap2, Bcas2, Bola1, Bri3, C1qb, C1qc, Casq2, Cblb, Ccdc80, Ccl5, Ccng1, Cd63, Cdo1, Cdv3l1, Chkb, Cidea, Clk4, Clu, Cnn1, Cnppd1, Col14a1, Col1a1, Col4a5,
Col5a3, Col6a1, Cops4, Cops9, Coq10a, Cox5a, Cox7b, Cox8b, Cpt1a, Cs, Csrp1, Csrp3, Cstb, Ctla2a, Ctsh, Cyb561, Cyp4b1, Dcxr, Decr1, Dennd5a, Dgat2, Dhrs7c, Dnajc8, Dpp7, Eif3h,
Eif4a1, Eif4ebp1, Eif5, Eln, Emc3, Enc1, Ercc3, Esd, Exosc4, Fabp4, Fasn, Fbln5, Fgf9, Fgl2, Fhl1, Fkbp1a, Fkbp5, Flna, Folr1, Fth1, Gadd45a, Gc, Gclm, Gda, Gdi2,
Gfm1, Glod5, Glul, Golga7, Gpcpd1, Gpihbp1, Gpnmb, Gpx3, Grpel1, H1f0, Hadh, Hddc3, Herpud1, Hhatl, Hipk1, Hlcs, Hmgn1, Hp, Hprt1, Hspa8, Hspb7, Htra1, Id1, Id3, Ifngr1,
Igfbp2, Igfbp3, Inpp5a, Isca1, Itgb1bp2, Ivns1abp, Kank1, Kdelr1, Khdc4, Klf15, Klf9, Lage3, Lamp1, Lamtor2, Lcp1, Ldhal1, Lgals1, Lmcd1, Lrg1, Lrp1, Luc7l2, Lyve1, Maf1, Mdh2, Mfap5,
Mgp, Mgst1, Mpst, Mrpl16, Mrpl18, Mrps30, Mtarc2, Mtus1, Mxd4, Mybpc3, Myh11, Myh9, Nap1l4, Ndufb7, Nedd8, Nek7, Cbfb, Ngdn, Nlgn2, Nnat, Nnt, Nop53, Npm1, Nrbp2, Nt5e,
Nudt16l1, Nudt18, Nudt4, Nupr1, Pan3, Park7, Pccb, Pck1, Pcolce, Pdk1, Pdk4, Pdlim1, Pdlim3, Pdlim4, Penk, Per1, Phb2, Phpt1, Plaat3, Plac8, Plat, Plec, Plekha1, Pmp22, Pnpla2,
Pnrc2, Postn, Ppfibp1, Ppp1cb, Ppp2ca, Prdx1, Prdx2, Prodh1, Prph, Psma4, Psmb7, Psmd13, Psmd3, Ptcd3, Ptgds, Ptp4a3, Pttg1ip, Pxmp4, Rack1, Raly, Rapgef5, Rarres2, Rbm39, Resf1, Retsat,
Rexo2, RGD1561181, Rhoc, Rnasek, Rnaset2, Rnf7, Rpl10, Rpl10a, Rpl12, Rpl32, Rpl39, Rpl6, Rps10, Rps15, Rps17, Rps19, Rps20, Rps3a, Rps6, Rpsa, Rtl8a, S100a4, S100a9, Samm50, Sar1b,
Scn7a, Scp2, Selenbp1, Selenop, Selenow, Sema6b, Serpina3c, Sesn1, Slc25a20, Slc4a1ap, Slc7a6, Sln, Smpd1, Snrpel1, Sparc, Sparcl1, Spink8, Spp1, Srsf11, Srsf5, Stard7, Sult1a1, Tagln, Tbca, Tbce,
Tcp11l2, Terf2ip, Timm13, Timp4, Tle5, Tmcc2, Tmed2, Tmed9, Tmem14c, Tmem256, Tnfrsf12a, Tnfsf12, Tnni3, Tnrc6a, Tns1, Tob2, Trim63, Trir, Tspan12, Ttc1, Ttn, Txn1, Txndc12, Txndc15, Txnip,
Uba2, Ubr5, Ucp1, Uqcc2, Uqcrc2, Urgcp, Use1, Vamp5, Vdac2, Vkorc1, Vps29, Vwf, Wbp1l, Wbp2, Xirp1, Ypel3, Ywhah

Down-regulated or lower (283):
Sdhd, Rhot1, Vps51, Aifm1, Clpx, Cd74, Gja1, C17h6orf62-ps1, Ppp1r3c, Jup, Myadm, Lgals3bp, Ola1, Hspb6, Vim, Tsc22d1, Ndufb5, Obscn, Adra1b, Tfrc, Uqcrh, Acat1, Dnpep, Csgalnact2, Dlat,
Ppp4r3a, Cox14, C20h6orf136, Pgam1, Mrps12, Ndufs2, Stk10, Pole4, Mrpl45, Ptpn11, LOC120101643, Gnb1, Csde1, Pklr, Pkdcc, Scn4a, Mrps7, Slc38a2, Slc6a18, Abra, Lix1l, Schip1, Pts, Cisd1, Cdc42,
Tpm4, Col2a1, Pmpca, Baat, Rbm10, Bsg, Ddx6, Atp5mc2, Pecr, Mmp15, Ndufb11, Klc1, Pcca, Hsbp1, Ndufa3, Cpd, Slc25a4, S100a16, Tmem204, Prkag1, Rrp7a, Dus1l, Mrps5, Lman1, Ivd,
Dnaaf9, Dusp2, Apln, Dusp7, Wdr1, Col4a1, Thada, Brd2, Akap17a, Galnt2, Zfand6, Ckm, Nme2, Ctsd, Capn15, Gspt1, Qki, Hsf1, Prc1, Rpl21, Tmem147, Ciao2b, Rai14, Acta1, Mpc1,
Dlc1, Ehd4, Sert1, Fos, Ldha, Pacc1, Etfb, Acadvl, Nipsnap1, Pln, Inhbe, Mrps18b, Rnpep, Bpnt1, Sh3bgr, Prps1, Fam120a, Hspa5, Alas2, Ntmt1, Pcmtd2, Pfdn1, Macrod1, Dsp, Hibadh,
Rpl23, Cpne3, Gpc1, Tacr1, Tubb5, Acot13, Mgat3, Kmt2b, Plcg1, Zeb1, Araf, Mrps35, Atp9b, Perp, Tmod3, Cavin1, Sdhb, Hadhb, Pgk1, Ccnd2, Slc16a1, Triobp, Tcf4, Hmga2, Pitpnb,
Pde4dip, Rrad, Snw1, Ube2f, Smad5, Coa5, Pgap6, Clcn1, Dynll1, Mims1, Nedd4, Cycs, Uqcc1, Atp2b1, Atp5f1a, Snrnp27, Efr3a, Arf5, Mlip, Fblim1, Pdk2, Faap24, Zfp330, Atp5mc1, Pdia3,
Atf3, Vegfa, Cox6a2, Btg2, Ldhb, Hacd1, Rere, Sms, Eef1g, Bzw2, Hk1, Ankrd9, Src, Tprg1l, Btbd1, Ugp2, Emc2, Marcks, Cxxc5, Eef1b2, Nexn, Ppp1r14c, Ctdsp1, Shisa5, Rps11,
Ybx3, Iqsec2, Mrpl11, Tmem50b, Ehd1, Acaa2, Mfn2, Ddit4l, Dusp3, G0s2, Gbe1, Larp4b, Lamtor1, Ywhag, Kansl2, Dyrk2, Nptxr, Asic3, Phospho1, C1qbp, Amfr, Dnajc15, Rps8, Pabir1, Rbpms2,
Hspb8, Tuba1b, Plpp3, Tspan3, Sorbs2, Cul3, Ndufb8, Lmod2, Rgs5, Psme1, Wsb2, Echs1, Ppp3ca, Lgals3, Vegfb, Fcf1, Shb, Tsc22d4, Suclg1, Foxa3, Fhl2, Podxl, Adnp, Phlda1, Tubb4b,
Arhgap18, Napa, Myl3, Vdac3, Ndufb10, Sdcbp, Idh3g, Cavin2, Pde4b, Zfp180, Cryab, RT1-Da, Card19, Clns1a, Mylk3, Arhgap21, Ybx1, Dram2, LOC100910973, Dapk1, Gsta2, Chst10, Mef2a, Fech, Banf1,
Trex1, St3gal6, Ibsp, Palm2akap2, Isg20l1, Phldb1, Dst, Serf2
